Set: CPC006 U937 6H-cyt997-1.0
Species: Homo sapiens
Database: Enrichr library LINCS L1000 Chem Pert
Set type: genes differentially expressed after treatment with a drug or compound
Resource: https://clue.io/

Up-regulated or higher (88):
AAGAB, ACO2, ACSL1, ADD3, ADSL, ALDH9A1, ALDOA, ALX1, ANG, ANKRA2, APOA1, APOE, ARHGAP12, ART1, ATF7IP2, BAHCC1, C1QA, C1QB, C2orf68, C2orf72, CA12, CACTIN, CAPRIN1, CCT8L2, CEBPZ,
CEP76, CHMP1B, CLCN4, CLEC1B, CLEC2B, CLOCK, CMAS, CNPY2, CNTNAP2, COL1A1, COL4A3, CRIM1, CYCS, DAPK1, DPT, DUT, EFR3B, EPS8L1, ETS1, EXOSC4, FOXF1, GOLGA1, GPRASP3, GRWD1, HAUS5,
HMOX1, HOMER2, IFNA14, IL27RA, IMPG2, ITM2B, JPT2, KAT8, KATNA1, KCNMA1, KCNQ2, KIF18B, KIF22, LINC00472, MPZL1, MTHFD2, NDUFA13, NOP14-AS1, NPY, NR0B1, NR0B2, NSUN6, NUSAP1, PHKA1, PIH1D1,
PKP3, PPP1R13L, PRAF2, RELB, SPDL1, STUM, STX1A, TAF4, TAFAZZIN, TCP11L1, TNK2, TRAM2, USP15

Down-regulated or lower (61):
CHP2 COBLL1 GOLGB1 AGL CBS CD7 CABIN1 GAR1 ARF1 HSP90AB1 COCH CAPN2 ANKRD7 ABCF1 DOCK9 SESN1 ANKS1A GABRE CLIC3 FOLR1 HLA-DRA CSPG4 CEP57 MTERF3 FN1
ASAP3 DPP6 CCNF ARNT ARMH3 EDAR ABCC5 TRIB1 COL4A3 GREM2 GZMH H2BC8 RADX FKBP4 SPEN TMEM97 RPL39L COMMD8 ANGPT2 ZNF862 PLK1 AQP7 TNIP1 CDC42EP4 CAPNS1
EML3 HS3ST1 RMC1 MRPL19 CRK PDGFRL DTNA TFEB MAPKAPK2 SMNDC1 FBN1
